Set: CPC007 A549 6H-BRD-K13046565-10.0
Species: Homo sapiens
Database: Enrichr library LINCS L1000 Chem Pert
Set type: genes differentially expressed after treatment with a drug or compound
Resource: https://clue.io/

Up-regulated or higher (48):
ABCD3, ACTN2, ADH5, APOOL, BATF, BBLN, C1orf56, C2CD5, C5, CA4, CDC14A, CDX1, CHST5, CNTN1, CORIN, CROCC, CRTAP, CYP2W1, CZIB, DKFZP434A062, EIF3M, ENSA, ENTREP3, EPN2, FRS3,
FSCN1, FZD6, GARRE1, GID8, GRIK1, GYG1, HADH, KLHL35, MNAT1, NPDC1, NR4A3, PCLAF, PDGFRL, RPA2, SMYD3, TBC1D1, TRAPPC3, ZSCAN2, ZSWIM1, ZWILCH, ZWINT, ZXDB, ZXDC

Down-regulated or lower (28):
- ZSCAN12 (zinc finger and SCAN domain containing 12)
- CDK7 (cyclin dependent kinase 7)
- BABAM2 (BRISC and BRCA1 A complex member 2)
- GNA14 (G protein subunit alpha 14)
- ADGRB3 (adhesion G protein-coupled receptor B3)
- HLA-DRA (major histocompatibility complex, class II, DR alpha)
- IGFBP1 (insulin like growth factor binding protein 1)
- CD27 (CD27 molecule)
- GCAT (glycine C-acetyltransferase)
- B4GALT1 (beta-1,4-galactosyltransferase 1)
- PLCB3 (phospholipase C beta 3)
- IMPG1 (interphotoreceptor matrix proteoglycan 1)
- ANK2 (ankyrin 2)
- VPS26C (VPS26 endosomal protein sorting factor C)
- KCNJ12 (potassium inwardly rectifying channel subfamily J member 12)
- CNMD (chondromodulin)
- AKR1C1 (aldo-keto reductase family 1 member C1)
- EML3 (EMAP like 3)
- MIIP (migration and invasion inhibitory protein)
- GAL (galanin and GMAP prepropeptide)
- DDX19A (DEAD-box helicase 19A)
- CDK6 (cyclin dependent kinase 6)
- B4GALT4 (beta-1,4-galactosyltransferase 4)
- MACF1 (microtubule actin crosslinking factor 1)
- CHD7 (chromodomain helicase DNA binding protein 7)
- ZYX (zyxin)
- TMED10 (transmembrane p24 trafficking protein 10)
- MAPKBP1 (mitogen-activated protein kinase binding protein 1)
